Set: AD-34-WD27_0.01uM
Species: Homo sapiens
Database: Harmonizome dataset NIBR DRUG-seq U2OS MoA Box Gene Expression Profiles
Description: Dose=0.01uM, 7-Bromo-1,2,3,4-tetrahydroisoquinoline, Phenylethanolamine N-methyltransferase inhibitor targeting PNMT (Novartis, 10729255)
Link: https://pubchem.ncbi.nlm.nih.gov/compound/10729255
Set type: drug perturbation
Association: gene-drug perturbation associations by differential expression of gene following drug perturbation
Measurement: gene expression by RNA-seq

Increased expression (4):
SYT4, CFHR1, RPS15, RPS9

Decreased expression (9):
XPNPEP1, UBASH3B, MED10, UBXN2B, DUSP7, SRF, GDF11, MCC, PRKAR1A
